# CPC006 MCF7 6H-BRD-K52075040-44.4

Organism: Homo sapiens
Source: Enrichr library LINCS L1000 Chem Pert
Set type: genes differentially expressed after treatment with a drug or compound
Resource: https://clue.io/

Up-regulated or higher (71):
- ATAD2 (ATPase family AAA domain containing 2)
- IGHM (immunoglobulin heavy constant mu)
- ZNF586 (zinc finger protein 586)
- CD40 (CD40 molecule)
- MPC2 (mitochondrial pyruvate carrier 2)
- HSPH1 (heat shock protein family H (Hsp110) member 1)
- ABCA1 (ATP binding cassette subfamily A member 1)
- ALDOB (aldolase, fructose-bisphosphate B)
- CRY2 (cryptochrome circadian regulator 2)
- ABAT (4-aminobutyrate aminotransferase)
- TMEM258 (transmembrane protein 258)
- ASRGL1 (asparaginase and isoaspartyl peptidase 1)
- MBNL2 (muscleblind like splicing regulator 2)
- ACO2 (aconitase 2)
- PKP3 (plakophilin 3)
- UBE2C (ubiquitin conjugating enzyme E2 C)
- SH3BP5 (SH3 domain binding protein 5)
- RPAP1 (RNA polymerase II associated protein 1)
- EP300 (EP300 lysine acetyltransferase)
- CLN3 (CLN3 lysosomal/endosomal transmembrane protein, battenin)
- HDC (histidine decarboxylase)
- DRAM1 (DNA damage regulated autophagy modulator 1)
- CASKIN2 (CASK interacting protein 2)
- B3GALT1 (beta-1,3-galactosyltransferase 1)
- AMT (aminomethyltransferase)
- CCL25 (C-C motif chemokine ligand 25)
- SMNDC1 (survival motor neuron domain containing 1)
- C2CD5 (C2 calcium dependent domain containing 5)
- ERAP1 (endoplasmic reticulum aminopeptidase 1)
- MELK (maternal embryonic leucine zipper kinase)
- SLC27A3 (solute carrier family 27 member 3)
- GRM4 (glutamate metabotropic receptor 4)
- LYRM1 (LYR motif containing 1)
- ERLIN1 (ER lipid raft associated 1)
- ERGIC3 (ERGIC and golgi 3)
- MIA2 (MIA SH3 domain ER export factor 2)
- AMZ2 (archaelysin family metallopeptidase 2)
- METTL4 (methyltransferase 4, N6-adenosine)
- XPO7 (exportin 7)
- BAG4 (BAG cochaperone 4)
- BRCA2 (BRCA2 DNA repair associated)
- ANKRD12 (ankyrin repeat domain 12)
- CLU (clusterin)
- APBB2 (amyloid beta precursor protein binding family B member 2)
- NR0B2 (nuclear receptor subfamily 0 group B member 2)
- CLDN7 (claudin 7)
- NR0B1 (nuclear receptor subfamily 0 group B member 1)
- CFH (complement factor H)
- C11ORF48
- PTK2B (protein tyrosine kinase 2 beta)
- APEH (acylaminoacyl-peptide hydrolase)
- ENSA (endosulfine alpha)
- CGGBP1 (CGG triplet repeat binding protein 1)
- HSP90B1 (heat shock protein 90 beta family member 1)
- GRM1 (glutamate metabotropic receptor 1)
- BMP7 (bone morphogenetic protein 7)
- TLCD3A (TLC domain containing 3A)
- BSPRY (B-box and SPRY domain containing)
- ADH5 (alcohol dehydrogenase 5 (class III), chi polypeptide)
- SPACA9 (sperm acrosome associated 9)
- EMILIN1 (elastin microfibril interfacer 1)
- CD81 (CD81 molecule)
- CBLL1 (Cbl proto-oncogene like 1)
- SYNGR3 (synaptogyrin 3)
- CDHR1 (cadherin related family member 1)
- LOXL1 (lysyl oxidase like 1)
- CDKN1C (cyclin dependent kinase inhibitor 1C)
- CEP68 (centrosomal protein 68)
- DICER1 (dicer 1, ribonuclease III)
- NPRL3 (NPR3 like, GATOR1 complex subunit)
- TMEM267 (transmembrane protein 267)

Down-regulated or lower (32):
ALG8, ARID5B, BTBD3, CCDC81, CHL1, CIB2, COPB2, COPS7B, COPS8, CPNE6, CPSF7, EZR, GABBR2, H2BC8, H4C4, IGHM, ITGA7, KCNK15, MTCL1, NRIP3, PTPRC, REEP4, SOX11, TAPBPL, TAX1BP1,
TBPL1, WNT7A, WSB2, YRDC, ZNF783, ZNF79, ZNHIT6
